Set: CPC012 HT29 6H-BRD-A19248578-10.0
Species: Homo sapiens
Database: Enrichr library LINCS L1000 Chem Pert
Set type: genes differentially expressed after treatment with a drug or compound
Resource: https://clue.io/

Up-regulated or higher (14):
APOE, CCNA2, CDC25B, CEP68, CLU, DCLK1, DSG2, FOSL2, GNAI2, HOMER2, HSPH1, IGHM, PSMD9, PTBP2

Down-regulated or lower (2):
- NOS3 (nitric oxide synthase 3)
- SMNDC1 (survival motor neuron domain containing 1)
